BRD-K25822126
Homo sapiens, Harmonizome dataset LINCS L1000 CMAP Chemical Perturbation Consensus Signatures

Set type: small molecule perturbation
Association: gene-small molecule associations by differential expression of gene following small molecule perturbation
Measurement: gene expression by L1000 assay

Increased expression (198):
FEZ1, ASCC3, HADHA, RAMP2, FYN, COLEC12, SOHLH2, RAP1B, ADGRG2, PSME1, ATP5IF1, GPX3, HDAC4, PSMB9, MDFIC, UBE2L6, NSG1, KANSL3, CIDEC, LEF1, DUSP14, RTCA, SLC30A9, PSMB8, HTATIP2,
EFNB3, HLA-C, COQ3, HLA-B, SNRNP27, ENOSF1, HOXD10, PCDHB6, VAMP5, HEY2, WWTR1, QKI, TBL2, CRYAB, ZBTB25, TNNI3, PCDHGA9, DRC11, PCDHB13, ACTN2, MYO10, LDHA, KIF2A, SH3GL3, GYG2,
OR51E2, TWSG1, TGM3, CAPRIN1, PRKAR2B, TRAPPC10, S1PR1, UCHL3, HLA-F, MIA, CRNN, PCDHGA3, PLCG1, MYBPC3, SAMHD1, HLA-G, MICB, GRP, TMEM74B, PXN, BCL7B, REC8, GFRA3, GTF2I, ZDHHC13,
MFGE8, NEDD9, KLRD1, CLDN3, PBK, CDK17, NIPSNAP1, STK17A, POP4, FAM107A, PRDX6, DECR1, LACTB2, ALDH1A2, FBXL5, CIDEA, ALOX12, OSBPL11, FGF6, TBX1, TRPC2, ABCD3, CRCT1, RCN2, IFI16,
EBNA1BP2, MRPS31, PIK3C2A, PNMA1, MMP10, HLA-DMA, ADIPOQ, CDKL2, ZNF516, MAF, RRAS, EGFR, TMED5, ZNF106, YES1, PCDHB3, MYH6, SUPT20H, PREP, MPDZ, POLDIP2, FOXO1, KRCC1, LCN1, HOXD11,
BLVRA, MYOZ1, PHF11, CAT, ALX1, S100A3, SNX10, S100A4, DDX60, PPP1R17, TUBA3D, C1QL1, RNF6, FBN1, PGAP1, RGS20, CASP7, PKIA, MOB1A, RFK, WNT7A, NELL2, PPP1R1A, SEMA3B, HLA-A,
MDH2, IL4, KLK13, NENF, SLC7A7, HACD2, SOX17, TUBG1, ABHD6, GPR137B, CARD14, RNF14, ELOVL6, SEC23A, DNASE2, MSMB, CDK5R1, CCT2, SIGMAR1, SOX21, PPA1, PIR, CALCB, RARG, KDELR2,
B2M, SORBS1, ITGB7, UFM1, ZDHHC14, ERMP1, RLN1, HIPK1, KCTD12, KAZALD1, ABCD1, CD99, MRAS, GRHPR, NELFE, PSMA2, RHOA, ANTXR1, ITK, IFNG, MAL, GMCL1, LAIR2

Decreased expression (284):
LHPP, JUP, NUFIP1, CPNE1, PPP6R3, RYBP, SCGB2A2, PPFIBP2, RAB3GAP1, ATP2A3, DCAF13, ANKRD49, ADGRE2, PTPN1, IST1, BAHCC1, ATG10, MTUS2, SLC44A1, HTN1, INSR, RGS16, PEF1, H1-0, SRPRB,
FRMPD4, HTR1E, PRG2, HTN3, RGS4, DALRD3, KPNA1, USP10, RIC3, GLOD4, ANO1, KIF3B, DCAF16, ZNF281, CNPPD1, PPP3R1, UAP1L1, VPREB1, SMG1, TSPAN2, NOP2, ADGRB3, KHDRBS3, PIN4, LDLRAD4,
IGF2BP1, KCNK3, SCGB1D2, RBM41, QTGAL, PIP, LINC00474, FLCN, NDUFAF7, RFWD3, CLIC2, CCND1, TTBK2, GNL3L, KLF7, NLRP3, IER2, AGTR2, TLR5, JUND, THBD, NUCLEOLIN, RRP12, HTR2A, OTUB1,
BSDC1, PLXNA2, NUDT7, TGM4, FOXO3, USP49, ZCCHC2, LAS1L, ASB8, TERF2, FXR1, TAS2R3, PIH1D1, EGR1, GPBP1L1, CDC42EP2, RUFY3, GPATCH4, TTLL7, ENC1, LPAR4, MYF5, FCHO1, MT1F, MCM5,
NMBR, DDX41, KPNA6, EPB41L4B, ACE2, LASP1, SLC16A2, KARS1, MUC7, MLF2, ZC4H2, KLF2, GLA, TAF1D, ACTN1, ZMIZ1, MYRIP, SSTR3, ARMCX4, PITX2, SERPINF2, C2CD3, HRH4, HGS, JUNB,
IFNA4, SCO2, TBL3, SDAD1, GTPBP1, RIMBP2, DNAJB14, FOXE1, LDAF1, AGFG2, SCAI, UBIAD1, RCAN2, RAB1B, NALF2, CAPG, SLC8A2, SCUBE3, NALF1, FOS, ZBTB43, INPP5K, SHFL, BRD2, SMR3B,
CUL5, SRSF5, PDP1, ITPR1, SNAP91, LTK, MAK16, OR2B2, HCRTR2, CNKSR2, CRX, GNA12, UPF1, MAP7D3, RBM4B, RASA2, PLA2G1B, ITGA8, SLC2A3, PLCB4, SLC18A1, TNS3, UNC13A, LDB1, TREM1,
TXLNA, NRIP3, MRM3, RGS5, FPR2, MEGF9, STARD5, SSPN, FBXW7, CBX7, DSP, ZBTB24, AMMECR1, DGKB, YWHAH, ARHGAP22, MT1H, WSB1, ZNF573, PMCHL1, FBXO7, STAU1, GREM1, FAM163A, TRMT112,
FAM193B, IL1RAPL1, CHN2, ELAVL3, CCDC82, COX11, ANKRD11, S100A14, POLR2C, LARP4B, RPH3A, ANKH, ADM, SMG7, MYO1C, FABP2, MYO9A, ADCYAP1, MORF4L2, TBX3, PID1, COA7, IKZF2, GRIK1, NRXN3,
TLL1, CDHR1, C1orf21, CERT1, DNMT3B, USP47, SSTR2, NPRL2, TBC1D8B, FOXO4, IL1RAPL2, CCL15, SYN3, MAGI2, TELO2, CENPBD2P, GRK3, ISG20L2, ZNF93, PPFIBP1, FADD, MRPL4, PPP2R5E, ODAM, CNOT7,
SLC25A12, PPME1, DNAJC9, KIAA0319L, MUTYH, EIF3L, ARF6, BDH1, BCAS1, LEFTY1, VAMP1, NXPE4, CEP83, PARL, DGKI, PCLO, GABRB3, MPO, CACNA1D, ENO2, SLC38A10, PPAN, MYT1L, VEZT, UBE2O,
DHX35, SCN2B, CFAP44, KBTBD11, SOWAHC, DENND3, INHBC, RETN, METTL8
